Set: BRD-K93623501_NCGC00186101-01_MCF7_24.0_h_10.0_um
Species: Homo sapiens
Database: Harmonizome dataset LINCS L1000 CMAP Signatures of Differentially Expressed Genes for Small Molecules
Set type: small molecule perturbation
Association: gene-small molecule associations by differential expression of gene following small molecule perturbation
Measurement: gene expression by L1000 assay

Increased expression (88):
- 1060P11.3
- ADM (adrenomedullin)
- AZGP1 (alpha-2-glycoprotein 1, zinc-binding)
- AZU1 (azurocidin 1)
- CA2 (carbonic anhydrase 2)
- CALR (calreticulin)
- CAPN2 (calpain 2)
- CAV1 (caveolin 1)
- CCND1 (cyclin D1)
- CCND2 (cyclin D2)
- CD44 (CD44 molecule (IN blood group))
- CD93 (CD93 molecule)
- CDKN1A (cyclin dependent kinase inhibitor 1A)
- CHST1 (carbohydrate sulfotransferase 1)
- CLEC11A (C-type lectin domain containing 11A)
- COL10A1 (collagen type X alpha 1 chain)
- COL11A1 (collagen type XI alpha 1 chain)
- COL4A5 (collagen type IV alpha 5 chain)
- COL5A2 (collagen type V alpha 2 chain)
- DEFA5 (defensin alpha 5)
- DEPP1 (DEPP autophagy regulator 1)
- DHRS2 (dehydrogenase/reductase 2)
- EGLN3 (egl-9 family hypoxia inducible factor 3)
- ELANE (elastase, neutrophil expressed)
- ENTPD1 (ectonucleoside triphosphate diphosphohydrolase 1)
- F13A1 (coagulation factor XIII A chain)
- FABP6 (fatty acid binding protein 6)
- FN1 (fibronectin 1)
- FRY (FRY microtubule binding protein)
- FST (follistatin)
- GAS6 (growth arrest specific 6)
- GLRX (glutaredoxin)
- HEPH (hephaestin)
- HHEX (hematopoietically expressed homeobox)
- HOMER3 (homer scaffold protein 3)
- HOXB2 (homeobox B2)
- HOXB5 (homeobox B5)
- HOXB6 (homeobox B6)
- IL13RA1 (interleukin 13 receptor subunit alpha 1)
- IPO13 (importin 13)
- ITGA5 (integrin subunit alpha 5)
- KDM6A (lysine demethylase 6A)
- KRT20 (keratin 20)
- LGALS1 (galectin 1)
- LOC100272216
- LPAR6 (lysophosphatidic acid receptor 6)
- MAOA (monoamine oxidase A)
- MAST4 (microtubule associated serine/threonine kinase family member 4)
- MMP11 (matrix metallopeptidase 11)
- MMP12 (matrix metallopeptidase 12)
- MPO (myeloperoxidase)
- MYOF (myoferlin)
- NELL2 (neural EGFL like 2)
- NFE2 (nuclear factor, erythroid 2)
- NIBAN1 (niban apoptosis regulator 1)
- NRGN (neurogranin)
- NT5E (5'-nucleotidase ecto)
- PBX3 (PBX homeobox 3)
- PLAU (plasminogen activator, urokinase)
- PLN (phospholamban)
- PLVAP (plasmalemma vesicle associated protein)
- PLXNB2 (plexin B2)
- PPP1R3C (protein phosphatase 1 regulatory subunit 3C)
- PYCARD (PYD and CARD domain containing)
- RAMP1 (receptor activity modifying protein 1)
- RASGRP3 (RAS guanyl releasing protein 3)
- RCBTB2 (RCC1 and BTB domain containing protein 2)
- RGCC (regulator of cell cycle)
- RGS5 (regulator of G protein signaling 5)
- RNF128 (ring finger protein 128)
- RPS6KA2 (ribosomal protein S6 kinase A2)
- S100A8 (S100 calcium binding protein A8)
- S100P (S100 calcium binding protein P)
- SAT1 (spermidine/spermine N1-acetyltransferase 1)
- SCGB1D2 (secretoglobin family 1D member 2)
- SLC16A1 (solute carrier family 16 member 1)
- TCF7L2 (transcription factor 7 like 2)
- TGFA (transforming growth factor alpha)
- TIPARP (TCDD inducible poly(ADP-ribose) polymerase)
- TMEM158 (transmembrane protein 158)
- TPM2 (tropomyosin 2)
- TRIM2 (tripartite motif containing 2)
- TUBB2A (tubulin beta 2A class IIa)
- UBE2A (ubiquitin conjugating enzyme E2 A)
- VEGFA (vascular endothelial growth factor A)
- VNN1 (vanin 1)
- WNT5A (Wnt family member 5A)
- XIST (X inactive specific transcript)

Decreased expression (122):
- ADH1B (alcohol dehydrogenase 1B (class I), beta polypeptide)
- ADI1 (acireductone dioxygenase 1)
- AMD1 (adenosylmethionine decarboxylase 1)
- ANXA3 (annexin A3)
- APPBP2 (amyloid beta precursor protein binding protein 2)
- ASAH1 (N-acylsphingosine amidohydrolase 1)
- ASPM (assembly factor for spindle microtubules)
- ATF1 (activating transcription factor 1)
- BASP1 (brain abundant membrane attached signal protein 1)
- BIRC5 (baculoviral IAP repeat containing 5)
- BST2 (bone marrow stromal cell antigen 2)
- BTBD3 (BTB domain containing 3)
- C6orf62 (chromosome 6 open reading frame 62)
- CA12 (carbonic anhydrase 12)
- CCL19 (C-C motif chemokine ligand 19)
- CCNB2 (cyclin B2)
- CDC20 (cell division cycle 20)
- CDK4 (cyclin dependent kinase 4)
- CDKN3 (cyclin dependent kinase inhibitor 3)
- CENPA (centromere protein A)
- CENPN (centromere protein N)
- CETN3 (centrin 3)
- CHEK2 (checkpoint kinase 2)
- CHMP4A (charged multivesicular body protein 4A)
- CHPT1 (choline phosphotransferase 1)
- CIT (citron rho-interacting serine/threonine kinase)
- CLU (clusterin)
- CP (ceruloplasmin)
- CPS1 (carbamoyl-phosphate synthase 1)
- CTTN (cortactin)
- CXCL12 (C-X-C motif chemokine ligand 12)
- DCK (deoxycytidine kinase)
- DDX3Y (DEAD-box helicase 3 Y-linked)
- DEFB1 (defensin beta 1)
- DLC1 (DLC1 Rho GTPase activating protein)
- DLD (dihydrolipoamide dehydrogenase)
- DLGAP5 (DLG associated protein 5)
- DMAC2L (distal membrane arm assembly component 2 like)
- DNAJB1 (DnaJ heat shock protein family (Hsp40) member B1)
- DUSP2 (dual specificity phosphatase 2)
- EBNA1BP2 (EBNA1 binding protein 2)
- EED (embryonic ectoderm development)
- EFEMP1 (EGF-like fibulin extracellular matrix protein 1)
- EIF4B (eukaryotic translation initiation factor 4B)
- ENPP2 (ectonucleotide pyrophosphatase/phosphodiesterase 2)
- ERBB3 (erb-b2 receptor tyrosine kinase 3)
- FOLR1 (folate receptor alpha)
- G0S2 (G0/G1 switch 2)
- G3BP1 (G3BP stress granule assembly factor 1)
- GET1 (guided entry of tail-anchored proteins factor 1)
- GGH (gamma-glutamyl hydrolase)
- GPSM2 (G protein signaling modulator 2)
- GPX3 (glutathione peroxidase 3)
- GTPBP8 (GTP binding protein 8)
- HACD2 (3-hydroxyacyl-CoA dehydratase 2)
- HDGFL3 (HDGF like 3)
- HLF (HLF transcription factor, PAR bZIP family member)
- HLTF (helicase like transcription factor)
- HPRT1 (hypoxanthine phosphoribosyltransferase 1)
- ICAM3 (intercellular adhesion molecule 3)
- IFRD2 (interferon related developmental regulator 2)
- KIF14 (kinesin family member 14)
- KIF2C (kinesin family member 2C)
- KRT10 (keratin 10)
- KRT14 (keratin 14)
- LAPTM4B (lysosomal protein transmembrane 4 beta)
- LSM6 (LSM6 homolog, U6 small nuclear RNA and mRNA degradation associated)
- LYPLA1 (lysophospholipase 1)
- MARCKSL1 (MARCKS like 1)
- MCOLN1 (mucolipin TRP cation channel 1)
- MLF1 (myeloid leukemia factor 1)
- MPZL1 (myelin protein zero like 1)
- MTHFD2 (methylenetetrahydrofolate dehydrogenase (NADP+ dependent) 2, methenyltetrahydrofolate cyclohydrolase)
- NBN (nibrin)
- NEK2 (NIMA related kinase 2)
- NFIB (nuclear factor I B)
- NMU (neuromedin U)
- NRIP1 (nuclear receptor interacting protein 1)
- NUP62 (nucleoporin 62)
- NUP98 (nucleoporin 98 and 96 precursor)
- OAT (ornithine aminotransferase)
- ODC1 (ornithine decarboxylase 1)
- OXR1 (oxidation resistance 1)
- PAICS (phosphoribosylaminoimidazole carboxylase and phosphoribosylaminoimidazolesuccinocarboxamide synthase)
- PBK (PDZ binding kinase)
- PCDH9 (protocadherin 9)
- PEG10 (paternally expressed 10)
- PHGDH (phosphoglycerate dehydrogenase)
- PIK3R1 (phosphoinositide-3-kinase regulatory subunit 1)
- PLAGL1 (PLAG1 like zinc finger 1)
- PLK1 (polo like kinase 1)
- PRPF4 (pre-mRNA splicing tri-snRNP complex factor PRPF4)
- PSMG1 (proteasome assembly chaperone 1)
- PTGDS (prostaglandin D2 synthase)
- PTGES (prostaglandin E synthase)
- PTP4A2 (protein tyrosine phosphatase 4A2)
- PUF60 (poly(U) binding splicing factor 60)
- RCN2 (reticulocalbin 2)
- RPS11 (ribosomal protein S11)
- S100A13 (S100 calcium binding protein A13)
- SFN (stratifin)
- SGCE (sarcoglycan epsilon)
- SLC16A7 (solute carrier family 16 member 7)
- SLC19A2 (solute carrier family 19 member 2)
- SLC25A46 (solute carrier family 25 member 46)
- SLC26A2 (solute carrier family 26 member 2)
- SLC39A4 (solute carrier family 39 member 4)
- SLIT2 (slit guidance ligand 2)
- SRSF11 (serine and arginine rich splicing factor 11)
- TBC1D16 (TBC1 domain family member 16)
- TFPI2 (tissue factor pathway inhibitor 2)
- TGFBR2 (transforming growth factor beta receptor 2)
- TIMP4 (TIMP metallopeptidase inhibitor 4)
- TM4SF1 (transmembrane 4 L six family member 1)
- TOP2A (DNA topoisomerase II alpha)
- TSPAN13 (tetraspanin 13)
- TXNDC9 (thioredoxin domain containing 9)
- UBE2C (ubiquitin conjugating enzyme E2 C)
- UBE2S (ubiquitin conjugating enzyme E2 S)
- USP1 (ubiquitin specific peptidase 1)
- USP22 (ubiquitin specific peptidase 22)
- ZNF185 (zinc finger protein 185 with LIM domain)
